Organism: Homo sapiens
Source: Harmonizome dataset LINCS L1000 CMAP Chemical Perturbation Consensus Signatures
Set type: small molecule perturbation
Association: gene-small molecule associations by differential expression of gene following small molecule perturbation
Measurement: gene expression by L1000 assay

Increased expression (4):
- HTR6 (5-hydroxytryptamine receptor 6)
- SLC35B1 (solute carrier family 35 member B1)
- ADAM30 (ADAM metallopeptidase domain 30)
- HEG1 (heart development protein with EGF like domains 1)

Decreased expression (12):
PUF60, ADH5, FGF4, SCAND1, RCL1, NBN, ARFGEF1, TRIM10, REEP4, METAP1, AHCY, FZD5

Gene list: BRD-K18840975
